Organism: Homo sapiens
Source: Enrichr library LINCS L1000 Chem Pert
Set type: genes differentially expressed after treatment with a drug or compound
Resource: https://clue.io/

Up-regulated or higher (82):
MATN2, RETREG1, CTSV, APOC2, CAV1, DSP, G0S2, TENT5A, ESR1, GATM, FNDC3B, TRAK2, LYN, ENAH, TFPI, SLC25A14, MT1E, TSKU, HMGA2, SERPINE2, CSTA, ELANE, LOXL1, PTGES, CYP1A1,
HMGA1, SLC26A2, MT1X, PIK3R1, IGKV3-20, TNFAIP3, NFAT5, AZU1, FHL1, TF, GPX3, EMP3, DCUN1D4, CTSG, TGFA, ZIC1, ITM2A, NT5E, EIF5A, ID4, HOXC10, MAOA, SORBS2, TRH, NPRL2,
ATP2B4, SOX4, DMD, AKR1C2, TXNDC9, CBR3, SLC35A3, MT1H, MT1F, SCRG1, CELF2, MT1HL1, CFD, CEBPA, PLPP3, KCNJ16, PCM1, IFI27, ANO1, MT1G, RBP4, MPO, GFOD1, PERP, GSN,
AKR1C1, CST7, ANKRD36B, SPIN1, MS4A3, HMGCS2, ORM1

Down-regulated or lower (70):
KRT7, GAS1, TRIB3, ATP1B1, PNP, PPBP, G3BP1, INHBB, PSPH, AKT1, ID1, MKNK2, UPP1, CHGB, ZMIZ1, HSPH1, PLXNC1, SLC16A3, TCF4, SYNGR2, ANXA3, COL11A1, SPP1, EIF2S2, MTHFD2,
CD24, NEDD4L, PSMD3, MRPS28, MYH10, HSP90AA1, PBX1, BASP1, ID3, PRUNE2, KRT81, IVNS1ABP, SMCO4, FOXJ3, CD55, HSPA8, PACSIN2, MTERF3, DNAJB1, MRPS16, NPTX2, OXA1L, ANXA7, MSL1, CEACAM5,
HSPD1, PSAP, ASNS, DHCR24, TXLNA, WLS, DEPP1, NPY, EEF1D, JPT2, TXNRD1, RAE1, ARPC1B, IGL, COL5A2, ST7, PEG10, ATP6V1D, XBP1, STUB1

Gene set: LJP005 SKBR3 24H-mitoxantrone-10
